Gene list: CPC013 NPC 24H-BRD-K97764662-10.0
Species: Homo sapiens
Database: Enrichr library LINCS L1000 Chem Pert
Set type: genes differentially expressed after treatment with a drug or compound
Resource: https://clue.io/

Up-regulated or higher (113):
ATP6V1D, ADCY1, PTK2B, APOOL, ITPR1, IDS, CTSE, NCK1, ITGBL1, PIP4K2A, SEC63, XK, ITPKA, TGFBR2, PPFIBP1, DEPTOR, TSKU, WSB2, CYP1A2, AOX1, IL5RA, NFKBIB, AP1S1, WSB1, UMPS,
NBR1, WNT7A, ALG8, CTRB2, MAP2K2, NQO2, TM4SF1, NUDT9, NUBP2, CDH3, KAT6B, ULK2, TRAM2, RREB1, CEP104, TAF6, HSPA1L, ITGA7, AFF1, HUS1, DNMT1, ATP1B1, IFNW1, IGKC, NEU2,
TNFRSF11B, ITIH3, RBKS, IFNGR1, FBLN2, OAT, TOX4, ASRGL1, KBTBD11, MTA1, HUNK, MPZL1, JMJD7, GOLGA1, ESR1, NCR3, NRXN2, SFRP1, CLCNKB, SERPINB13, TDRD3, CTNNAL1, INTS9, SOX11, ZKSCAN5,
RPA1, CDT1, NPEPL1, MTMR7, HIC2, MVB12B, H2BC8, PSMB1, ERO1A, MAP2K3, TCP10L, IL21R, RFX1, REEP4, DEFB1, IL16, UBR7, PPP2R5D, CACNB2, PPP1R14B, IDUA, CCND2, APEH, NRG1, NPAS2,
VCAM1, PRX, TOR1AIP1, CALHM2, ECD, ADAMTS8, PKLR, SLC27A3, MEIS3P1, CTSL, TBC1D1, DPF2, SYNRG

Down-regulated or lower (88):
ABCC3, ABCF1, ACSBG1, ADCY2, AGL, AKT1, APRT, ARHGAP25, ASPH, ATP13A3, ATP2A3, ATP2B2, ATP2C1, BAHD1, BARX2, BCL7A, BCLAF1, BEND5, BHLHE40, BMP1, BRD7, BTC, C6orf47, C6orf62, CADM4,
CAPRIN1, CASP1, CASP3, CAV1, CCND3, CCT8, CD27, CD69, CDC25A, CDKN2D, CEACAM5, CEP83, CFLAR, CIAO3, CLEC7A, COL10A1, COL16A1, COLGALT2, CPNE6, CRYBB2P1, CYP1A1, DCAF15, DENR, DEPDC5, DLK2,
DOP1A, DPT, DYNC2LI1, EGR1, EIF5A, EPS8, ESRRA, ESS2, ETS2, FAM53B, FPGT, GOLPH3L, GPATCH8, HCG4, HDAC6, HMGCS1, HNRNPL, IFNA2, ILK, ITGB3, KCNA6, KCNAB1, NALF2, NPBWR2, NR2F6,
PMP22, PMPCA, PNLIPRP2, PRKACA, RARB, RETREG2, REX1BD, ST3GAL6, STAMBP, TMEM267, UTP14A, YME1L1, ZSCAN12
